Set: Mtorc2 Rac1 Predisposes Idh1-Mutated GSE147223 2
Species: Homo sapiens
Database: Enrichr library RNAseq Automatic GEO Signatures Human
Study: GSE147223
Set type: genes differentially expressed between conditions of a GEO RNA-seq study

Up-regulated or higher (250):
A2M, ABCA1, ABTB3, ADAMTS12, ADGRG1, AFAP1L2, AGTRAP, AHNAK2, AKR1C1, ANTXR2, APCDD1L, APOL1, APOL6, ARHGAP24, ATP11A, BASP1, BCAR3, BCL2L11, BHLHE40, BHLHE41, BRINP1, C1R, C1S, C3, CACNG4,
CAMK2N1, CCDC80, CD180, CD33, CD55, CD68, CD82, CDKN1A, CDON, CDYL2, CES1, CES1P1, CES1P2, CFB, CHI3L1, CHST11, CHST15, CIART, CLU, CMAHP, COBLL1, COL17A1, CP, CPA4, CRISPLD1,
CSF1, CTBS, CTSH, CXCL12, CYBRD1, DLC1, DMBX1, DNER, DNM1, DOCK4, DPYSL5, DSE, DUSP5, DUXAP9, EDIL3, EHD3, ELFN2, ENTREP2, EPAS1, EPB41L4B, EPHA5, EPHB2, EPHX1, ERAP2, ERFE,
ERMP1, ETV1, FAM89A, FAT2, FBN1, FHL1, FLRT2, FMNL1, FN1, FOXF1, FPR1, FSCN1, GABRE, GABRP, GAS7, GBP4, GCNT1, GFPT2, GIMAP6, GJA1, GJB2, GNAO1, GOLGA8F, HAS3, HHLA1,
HIVEP2, HMGN5, HMOX1, HSPA5, HTRA1, IFI30, IGFBP3, IGFBP4, IL11, IL13RA2, IL4R, ITGA1, ITGA2, KCNAB2, KCNK5, KCNMA1, KCNN4, KDELR3, KDM5B, KITLG, KSR1, L1CAM, LAIR1, LAMC1, LAMC2,
LAPTM5, LBH, LGR4, LOX, LPXN, LRRC17, LRRK1, LTBP1, MAGEH1, MAMDC2, MAP1A, MAST4, MATN2, MCTP1, MDGA1, MEST, MGLL, MGP, MGST1, MME, MMP14, MMP2, MMP7, MTRNR2L1, MTRNR2L12,
MTRNR2L6, MTRNR2L8, MTSS1, NCEH1, NDRG1, NEO1, NFASC, NNMT, NPAS2, NTN1, NTN4, NTNG1, NUDT11, P3H2, P4HA2, PARM1, PAX8, PCDHGC3, PDGFD, PDK4, PDZD4, PEG3, PGCKA1, PLAUR, PODXL,
PPP2R2C, PREX1, PRSS23, PSD4, PTPRE, PTPRU, PTTG1IP, PTX3, RAP1GAP2, RCAN1, RFX8, RGS3, RHOU, RIMBP2, RIN2, RNF24, ROS1, RPS6KA2, RRAS2, S100A2, S100A4, SCD, SCGB3A2, SCPEP1, SEL1L3,
SEMA3C, SEMA3F, SEMA7A, SERINC2, SERPINE1, SERPINE2, SH3PXD2A, SLC12A7, SLC16A2, SLC20A1, SLC25A23, SLC2A12, SLC2A13, SLC38A11, SLC38A3, SLC8A1, SLCO4A1, SLPI, SMIM3, SORCS2, SPSB1, STC1, STK17A, STMN3, SULF2,
SYNPO, TBC1D4, TCN1, TEF, TENM2, TGFB3, THSD1, TKTL1, TM4SF18, TMEM158, TMEM255B, TMEM71, TMTC1, TNC, TNFRSF21, TNFSF10, TP53I11, TRABD2A, TTC3P1, VDR, VEGFA, VEGFC, WNT5B, XDH, ZNF512

Down-regulated or lower (250):
ABI3BP, ACP6, ADRA1B, ADRA1D, AK5, AKAP6, ALDH1A3, ALK, AMOT, AMOTL2, ANK1, ANKRD1, ANKRD18DP, ANKS1B, ARID5B, ARNT2, ARRDC4, ARSJ, AZGP1, B4GALNT3, C5orf46, CC2D2A, CCN2, CCND1, CD200,
CD274, CDH6, CELSR2, CEP41, CGNL1, CHAF1A, CHSY3, CILK1, CKB, CMTM8, CNR1, COL11A1, COL8A1, COL9A3, CORO2B, CPT1C, CRIM1, CRYAB, CTNNA2, CTNND2, DACH1, DHODH, DIO2, DIRAS1, DIRAS3,
DNM3, DOK5, DTX3, E2F8, EDN1, EDNRB, EEFSEC, EFEMP1, EFEMP2, EFNB2, EPHA3, ERCC2, EVC, EXTL1, F11R, F2R, F3, FABP7, FAT3, FER, FIGN, FKBP10, FLRT3, FMN2, FOXRED2,
FRMD3, GAP43, GATA3, GFRA1, GLDN, GPC4, GPD2, GPM6A, GPM6B, GPRC5B, GRPR, GULP1, HDAC9, HMGA1, IGFBP5, INPP1, ITGA9, ITGB8, ITGBL1, KCND3, KCTD12, KCTD15, KIF15, KLHL13, KRT81,
LGR5, LIMCH1, LIMD1, LMCD1, LMO3, LOXL4, LPL, LRAT, LRATD2, LRRC2, LRRC8B, LYPD1, LYPD6, MAGI2, MARVELD1, MBD4, MCM5, MDK, MEIS2, MEIS3P1, MNMIP1, MOXD1, MPP2, MSANTD2, MT1E,
MTCL1, MTMR1, MYBL2, MYD88, MYEOV, MYO5C, NEDD4, NEDD9, NEFL, NEGR1, NES, NIPSNAP1, NISCH, NOL6, NPY1R, NR1H4, NRG2, NRXN3, NT5DC2, NTRK3, NUDT16, NUP210, OLA1P3, OPRD1, OSBPL10,
P4HTM, PASK, PCDH10, PCDH20, PDE1C, PDE4A, PEG10, PICK1, PIEZO2, PKP2, PLAT, PLSCR1, POSTN, POU3F2, PPM1M, PPP1R9A, PPP2R2B, PRKD1, PRPS2, PRSS35, PRUNE2, PTN, PTPN1, PTPRB, PTPRZ1,
PXMP4, RABL3, RANGRF, RARB, RGMA, RGS7, RHOBTB1, RHOBTB3, RHOJ, RIMS3, RIOX2, RIPOR2, RNF157, RUVBL1, S100B, SAMD5, SCFD2, SEMA3B, SERPINH1, SGSH, SKIC8, SLC16A9, SLC25A28, SLC44A5, SLC7A11,
SLCO5A1, SLIT2, SLIT3, SMARCC1, SOCS2, SORBS3, SOX13, SOX2, SPAG17, SPOCK1, SPP1, STAC, STAMBPL1, STK32B, STOM, STRA6, SULF1, SV2A, SYNE1, TACC1, TDP1, TFAP2C, TFB1M, TLR4, TMEM100,
TMEM200C, TMEM205, TMTC4, TNFSF4, TRAPPC9, TRIM24, TRPM3, TSPAN15, TSPAN2, TSTD1, TTBK1, TUBB2B, TXK, UMPS, UTRN, VAT1L, VCAN, VIT, VPS35L, VWDE, WWC3, ZDHHC23, ZEB2, ZNF532, ZNF853
